Organism: Homo sapiens
Source: Enrichr library L1000 Kinase and GPCR Perturbations
Set type: genes differentially expressed after knockdown, knockout, mutation or overexpression of the named gene
Resource: https://clue.io/

Up-regulated or higher (300):
MDFI COA4 ANAPC2 MORC2 TOP3A ACTR5 ZKSCAN5 PTPA FDPS TUBA3C LOC100272228 GPR63 CHRNE DISC1 RASSF4 ZNF768 RARS1 BRIX1 GPR39 CRYBB2 LZTS1 STON1 FABP3 KDSR CHST4
YEATS2 HYAL1 LINC01565 RPL14 AP3S1 NGDN THRA HPCA ESS2 EPS15L1 PIWIL2 KCNJ5 INO80D PPP1R14B ZNF205-AS1 PRKCI CASP2 CACNA1H SLC17A7 FSTL4 FASTKD4 MCHR1 ZNF639 CD68 RBBP9
TRIM21 SDF2L1 EWSR1 ACP2 NR5A1 CLNS1A ASMT HEG1 LOC92249 PCDHA5 POU4F2 ABL2 TBX10 BOLA1 PDHX C19orf73 CBARP ALPK1 STAT5A SMAD3 CAD KCNA6 TRIM46 KCNC2 HCN2
TTC12 KLRG1 PSMB4 OSM NDUFA7 PVT1 PLA2G1B S1PR2 NAGA CHRNA4 OSBPL10 RSU1 LOC155060 FARS2 HOXA6 PRAMEF10 TMEM74B TASL TMC5 GGPS1 SIGLEC9 SLC2A6 LLGL1 MYH7 RAC1
PRAMEF11 NFRKB MUM1 SLC39A9 P2RY6 ADRA2C SPTB CFAP410 CCDC40 ISG15 GPR21 MRS2 NAA40 KRT3 CABP2 CLTCL1 ATP6V1B1 CACNA1E TNIP3 ROM1 MED22 INTS1 CHAT DAPP1 PTPRU
ERN1 S100A5 RPL39 JPH2 IARS1 SNX27 LOC220077 BCL2L10 EBLN2 KRT32 CCDC57 NTN3 TRMU MECP2 NR0B2 DESI1 DDO GRIK5 KLHDC2 KMT2D SIX5 CCDC33 EFNB1 FBXL18 PRPH2
SCYL3 TSPAN8 G6PC2 LOC399904 LILRA5 ATP5F1D OSGEP PDE4A ADAMTS12 SPIN2A MAP2K7 ULBP1 IFNA7 GNB1L GFOD2 CD2BP2 LOC100130741 DDX6 SLC35E1 CDC5L CAMK2A CUL4A C5AR1 FKBP5 RPL10
MKRN1 COL17A1 UBA6 KRT19P2 VSX1 ZNF355P ITSN1 KLHL12 GEMIN7 GHRHR PCDHB17P TTLL5 IGSF9B CSNK1G1 SRF DOT1L FBXL8 PDCD11 MASP1 MIER2 GBX1 CIITA AGAP2 CMTR1 EXOG
SAFB2 SHH H6PD HAMP MC1R CTAG2 GSTM1 IL25 GUCY2D LMX1B FILIP1L ZNF613 CDS2 GNB3 LOC100134713 ZC3H7B GNAT1 NOS3 DIMT1 NEU3 SGTA INSRR NPFFR1 CD84 MIA3
DGCR6L RAD54L2 H4C7 TTC38 BCL2 ZNF335 CRYBA4 MTRF1L ENPP1 PDX1 NADSYN1 CYSLTR1 LOC100131510 LDOC1 CNIH1 MGC2752 OR10H3 IDS ASAP3 INPP5E ARSD DGCR2 HMX1 RUSC2 USP22
CDX4 MRPS18A MTNR1A MED20 EXTL3 GDI1 TCP10L PRAMEF12 TXNIP ETV6 SCNN1A TGS1 GAST MC3R GPR161 FGF6 NOP14-AS1 MAPKAPK5-AS1 PODNL1 IL36R ZBTB22 MOGS GADD45GIP1 TF HNRNPF
GNRH2 TNFRSF9 EIF4E2 IDH2 TOM1L2 FKBP4 MED27 MREG PTGES SGK1 PPP1R37 NEIL1 RPUSD2 ART4 ASIC1 PIK3R3 TRIP11 KLHL22 PDIA2 CRACDL PRLH AGRP HUS1 HSPB2 ZBTB18

Down-regulated or lower (300):
AARS1 ABCA12 ABCC6 ABCF3 ACADVL ACO2 ACSBG2 ACSM1 ACTL7A ADAP1 ADGRL1 ADM ADRB3 AKR1B1 ALDH8A1 AMIGO2 ANKRD26 ANP32E ANXA2 ANXA7 APH1B APOBEC3C APTX ARHGAP24 ARID3A
ARL1 ARL2 ARPC5 ATMIN ATP13A2 ATP1B1 ATP2A1 ATP5ME ATP6AP1 ATP8A2 ATXN3 AURKAIP1 AVPR1B BAZ2A BCORL1 BDNF BFSP2 BMP6 BMPR1B BUB1 C11orf16 CAB39 CACNG2 CACNG5 CAPN10
CAV1 CBL CBLB CCDC28A CCNT2 CCT5 CD22 CD2AP CD81 CDHR2 CDKL2 CEBPB CHST11 CKAP5 CLCC1 COL4A3 COL4A4 COL8A1 COPB2 COX10 COX8A CTLA4 CYLC1 CYP4F3 CYTH2
DDAH1 DDX28 DDX47 DGKD DHX57 DIPK1A DMWD DNAJC6 DOK4 DPYSL2 DYRK1A DZIP1 EEF1A2 EIF2B1 EMSY ENOPH1 EVPL EXOSC4 F11R FAIM2 FAM110D FAM168A FBXO24 GABPB1 GABRG3
GFM1 GJA1 GLRX5 GP6 GRAP2 GRIK2 GRIP2 GTF2A2 GUCA1B HAPLN2 HARS1 HCFC1 HEXIM1 HIC1 HLA-E HLCS HNF1B HNRNPDL HOXB8 HSPA9 HTN1 HYI IARS2 IDH1 IER3
IGHM IGL IGLV6-57 IHH IL22RA1 INHBC IQGAP1 ITGB5 ITSN2 JAK3 KCND2 KCNN1 KIF18A KPNA5 KRT23 KRT81 LANCL2 LDHB LGALSL LIMD1 LMNA LOC81691 LRRC32 LY9 LYPLA2P1
MAGEL2 MAP6D1 MAX MCF2 MEP1A MEX3C MIR622 MLH1 MLX MRE11 MRPL13 NACA2 NCR1 NDUFA2 NDUFA9 NID2 NIF3L1 NIPSNAP1 NME1 NME5 NPTX2 NR1H2 NR4A1 NRXN3 NSL1
ORC2 OXA1L P2RY1 PADI3 PAK5 PAPSS2 PC PDE3B PDE6G PDK3 PEG10 PELI2 PEPD PFKFB3 PFN1 PGAP6 PHKA1 PIGK PIK3R4 PIWIL1 PLA2G3 PLCD1 PLEKHA5 PLK4 PLSCR4
PNPLA2 POMT1 PPIB PPL PPP1R8 PPP3R1 PRKAR1A PRKN PRM2 PROCR PRPSAP2 PRSS23 PTGES3 PUF60 RAB3IL1 RABL3 RAD51AP1 RAN RASGRP2 RBBP4 RGCC RND3 RNF126 RNF141 RNMT
RPS4Y1 RUVBL2 SARAF SARS2 SCGB1D2 SCGB2A1 SDC1 SELE SENP6 SIL1 SIRPB1 SLC25A37 SLC2A1 SLC35B1 SLC38A1 SLC7A5 SLCO1A2 SMARCAL1 SMCP SMURF1 SNRNP200 SP3 SPATA6 SPTBN1 SRSF3
SRSF7 SSR4 STOML2 STRA6 STUB1 SYNE1 SYT1 TAFAZZIN TBL1Y TCF15 TCTN3 TET3 TEX15 TFEB TIMELESS TIMP1 TLK1 TLR6 TMEM47 TNFRSF10C TNKS TNMD TRIM37 TSKS TSPAN3
TTC22 TYMS UBE2E1 UCHL1 ULK2 UNC5C UQCC1 USO1 USP33 UTP20 VAC14 VIM VPS26A VPS26C VPS50 WAS WDR43 WEE1 XPO1 YY1AP1 ZBTB40 ZCCHC4 ZMYM3 ZNHIT3 ZSWIM1

Gene set: NEK9 knockdown 96h A549
